Gene set: fluphenazine-1662
Species: Homo sapiens
Database: Harmonizome dataset CMAP Signatures of Differentially Expressed Genes for Small Molecules
Set type: small molecule perturbation
Association: gene-small molecule associations by differential expression of gene following small molecule perturbation
Measurement: gene expression by microarray

Increased expression (100):
- A4GALT (alpha 1,4-galactosyltransferase (P1PK blood group))
- AAGAB (alpha and gamma adaptin binding protein)
- ACTL8 (actin like 8)
- ADPRM (ADP-ribose/CDP-alcohol diphosphatase, manganese dependent)
- ANKMY1 (ankyrin repeat and MYND domain containing 1)
- ANKRD11 (ankyrin repeat domain 11)
- AP5Z1 (adaptor related protein complex 5 subunit zeta 1)
- ARHGAP35 (Rho GTPase activating protein 35)
- ATF3 (activating transcription factor 3)
- BET1L (Bet1 golgi vesicular membrane trafficking protein like)
- BHLHE40 (basic helix-loop-helix family member e40)
- BICD1 (BICD cargo adaptor 1)
- CA4 (carbonic anhydrase 4)
- CASZ1 (castor zinc finger 1)
- CD47 (CD47 molecule)
- CDK3 (cyclin dependent kinase 3)
- CNOT4 (CCR4-NOT transcription complex subunit 4)
- CYP1A2 (cytochrome P450 family 1 subfamily A member 2)
- DDIT4 (DNA damage inducible transcript 4)
- DMC1 (DNA meiotic recombinase 1)
- DOK1 (docking protein 1)
- DUSP13B (dual specificity phosphatase 13B)
- DUSP4 (dual specificity phosphatase 4)
- EPOR (erythropoietin receptor)
- FAXDC2 (fatty acid hydroxylase domain containing 2)
- FDPS (farnesyl diphosphate synthase)
- FKBP8 (FKBP prolyl isomerase 8)
- FLCN (folliculin)
- FUT6 (fucosyltransferase 6)
- GUSBP3 (GUSB pseudogene 3)
- H2AC18 (H2A clustered histone 18)
- HEY2 (hes related family bHLH transcription factor with YRPW motif 2)
- HMGCS1 (3-hydroxy-3-methylglutaryl-CoA synthase 1)
- HMOX1 (heme oxygenase 1)
- HOMER3 (homer scaffold protein 3)
- HOXC10 (homeobox C10)
- INSIG1 (insulin induced gene 1)
- IQSEC2 (IQ motif and Sec7 domain ArfGEF 2)
- IRF5 (interferon regulatory factor 5)
- JPT2 (Jupiter microtubule associated homolog 2)
- JUND (JunD proto-oncogene, AP-1 transcription factor subunit)
- KDM5C (lysine demethylase 5C)
- KIF13B (kinesin family member 13B)
- KLF6 (KLF transcription factor 6)
- KLHL24 (kelch like family member 24)
- KLHL25 (kelch like family member 25)
- KRT17 (keratin 17)
- LDLR (low density lipoprotein receptor)
- LOC157562
- LPIN1 (lipin 1)
- LRRFIP2 (LRR binding FLII interacting protein 2)
- MAFF (MAF bZIP transcription factor F)
- MAP3K12 (mitogen-activated protein kinase kinase kinase 12)
- MAX (MYC associated transcriptional regulator X)
- METTL5 (methyltransferase 5, N6-adenosine)
- MSMO1 (methylsterol monooxygenase 1)
- MTERF4 (mitochondrial transcription termination factor 4)
- MVK (mevalonate kinase)
- MYCL (MYCL proto-oncogene, bHLH transcription factor)
- NDE1 (nudE neurodevelopment protein 1)
- NFKBIB (NFKB inhibitor beta)
- OLFML2A (olfactomedin like 2A)
- OR7E156P (olfactory receptor family 7 subfamily E member 156 pseudogene)
- PBXIP1 (PBX homeobox interacting protein 1)
- PDLIM7 (PDZ and LIM domain 7)
- PIK3R3 (phosphoinositide-3-kinase regulatory subunit 3)
- PKD1 (polycystin 1, transient receptor potential channel interacting)
- PLCB1 (phospholipase C beta 1)
- PLD2 (phospholipase D2)
- PLEKHS1 (pleckstrin homology domain containing S1)
- POLR3D (RNA polymerase III subunit D)
- PRODH (proline dehydrogenase 1)
- PVT1 (Pvt1 oncogene)
- RAD52 (RAD52 DNA repair protein)
- RELB (RELB proto-oncogene, NF-kB subunit)
- RHOQ (ras homolog family member Q)
- SH3BP2 (SH3 domain binding protein 2)
- SLC6A6 (solute carrier family 6 member 6)
- SLC7A11 (solute carrier family 7 member 11)
- SMAD5 (SMAD family member 5)
- SPTLC2 (serine palmitoyltransferase long chain base subunit 2)
- SQLE (squalene epoxidase)
- SREBF2 (sterol regulatory element binding transcription factor 2)
- STXBP6 (syntaxin binding protein 6)
- SUGP1 (SURP and G-patch domain containing 1)
- TBC1D2B (TBC1 domain family member 2B)
- TCP11L1 (t-complex 11 like 1)
- TMEM259 (transmembrane protein 259)
- TNKS2 (tankyrase 2)
- TRIM2 (tripartite motif containing 2)
- TUBA3C (tubulin alpha 3c)
- UPK3B (uroplakin 3B)
- VAC14 (VAC14 component of PIKFYVE complex)
- VASH2 (vasohibin 2)
- VEGFA (vascular endothelial growth factor A)
- VGF (VGF nerve growth factor inducible)
- VPS9D1 (VPS9 domain containing 1)
- WLS (Wnt ligand secretion mediator)
- YIF1B (Yip1 interacting factor homolog B, membrane trafficking protein)
- ZNF287 (zinc finger protein 287)

Decreased expression (97):
- COPS7B (COP9 signalosome subunit 7B)
- WDCP (WD repeat and coiled coil containing)
- LRP3 (LDL receptor related protein 3)
- AUP1 (AUP1 lipid droplet regulating VLDL assembly factor)
- FANCF (FA complementation group F)
- ATAD2B (ATPase family AAA domain containing 2B)
- ZSCAN26 (zinc finger and SCAN domain containing 26)
- TOP6BL (TOP6B like initiator of meiotic double strand breaks)
- FBXO22 (F-box protein 22)
- HELZ (helicase with zinc finger)
- TUBA3D (tubulin alpha 3d)
- LOC730101 (uncharacterized LOC730101)
- ASPHD1 (aspartate beta-hydroxylase domain containing 1)
- INCENP (inner centromere protein)
- GMIP (GEM interacting protein)
- RAC3 (Rac family small GTPase 3)
- TCTN1 (tectonic family member 1)
- CCDC186 (coiled-coil domain containing 186)
- PLEKHM2 (pleckstrin homology and RUN domain containing M2)
- PTPRU (protein tyrosine phosphatase receptor type U)
- ARID4A (AT-rich interaction domain 4A)
- TACC3 (transforming acidic coiled-coil containing protein 3)
- MYO19 (myosin XIX)
- RAP1GAP2 (RAP1 GTPase activating protein 2)
- SLC25A28 (solute carrier family 25 member 28)
- PTDSS2 (phosphatidylserine synthase 2)
- SUN2 (Sad1 and UNC84 domain containing 2)
- ACSF2 (acyl-CoA synthetase family member 2)
- CRY2 (cryptochrome circadian regulator 2)
- BRD9 (bromodomain containing 9)
- PHLPP1 (PH domain and leucine rich repeat protein phosphatase 1)
- LRRC61 (leucine rich repeat containing 61)
- ACADSB (acyl-CoA dehydrogenase short/branched chain)
- TRIM5 (tripartite motif containing 5)
- HSPA2 (heat shock protein family A (Hsp70) member 2)
- GTF2I (general transcription factor IIi)
- PECR (peroxisomal trans-2-enoyl-CoA reductase)
- CCNO (cyclin O)
- MRPL17 (mitochondrial ribosomal protein L17)
- TIMM9 (translocase of inner mitochondrial membrane 9)
- FANCC (FA complementation group C)
- MRPL46 (mitochondrial ribosomal protein L46)
- ALG9 (ALG9 alpha-1,2-mannosyltransferase)
- SMPD2 (sphingomyelin phosphodiesterase 2)
- KLHL26 (kelch like family member 26)
- NRGN (neurogranin)
- ENTPD5 (ectonucleoside triphosphate diphosphohydrolase 5)
- RABL6 (RAB, member RAS oncogene family like 6)
- TBCCD1 (TBCC domain containing 1)
- SLC6A14 (solute carrier family 6 member 14)
- DYNC2H1 (dynein cytoplasmic 2 heavy chain 1)
- PLCXD1 (phosphatidylinositol specific phospholipase C X domain containing 1)
- ARHGEF26 (Rho guanine nucleotide exchange factor 26)
- FBXL6 (F-box and leucine rich repeat protein 6)
- DDX54 (DEAD-box helicase 54)
- LOC100287590
- METTL8 (methyltransferase 8, tRNA N3-cytidine)
- CTNNBIP1 (catenin beta interacting protein 1)
- LOC202181
- SEC61A2 (SEC61 translocon subunit alpha 2)
- TMEM183A (transmembrane protein 183A)
- PC (pyruvate carboxylase)
- TINF2 (TERF1 interacting nuclear factor 2)
- STK16 (serine/threonine kinase 16)
- ANKFY1 (ankyrin repeat and FYVE domain containing 1)
- CCT6B (chaperonin containing TCP1 subunit 6B)
- DENND4B (DENN domain containing 4B)
- EVPL (envoplakin)
- SLC67A1 (solute carrier family 67 member 1)
- KLC2 (kinesin light chain 2)
- SMARCD3 (SWI/SNF related BAF chromatin remodeling complex subunit D3)
- CLN6 (CLN6 transmembrane ER protein)
- NAP1L2 (nucleosome assembly protein 1 like 2)
- UBQLN4 (ubiquilin 4)
- ZC3H3 (zinc finger CCCH-type containing 3)
- FOXJ2 (forkhead box J2)
- RPUSD2 (RNA pseudouridine synthase domain containing 2)
- MGA (MAX dimerization protein MGA)
- TNNT1 (troponin T1, slow skeletal type)
- SALL2 (spalt like transcription factor 2)
- RPAP2 (RNA polymerase II associated protein 2)
- CDC7 (cell division cycle 7)
- BRIP1 (BRCA1 interacting DNA helicase 1)
- CAPN15 (calpain 15)
- C1orf115 (chromosome 1 open reading frame 115)
- BCL11B (BCL11 transcription factor B)
- TMEM222 (transmembrane protein 222)
- CEBPA (CCAAT enhancer binding protein alpha)
- GIT2 (GIT ArfGAP 2)
- EIF5A2 (eukaryotic translation initiation factor 5A2)
- ZNF239 (zinc finger protein 239)
- CRNKL1 (crooked neck pre-mRNA splicing factor 1)
- ZNF205 (zinc finger protein 205)
- NPM3 (nucleophosmin/nucleoplasmin 3)
- AXIN1 (axin 1)
- ITPKB (inositol-trisphosphate 3-kinase B)
- KLHL12 (kelch like family member 12)
